# KCNIP3

Organism: Homo sapiens
Source: Harmonizome dataset CM4AI KOLF21J CRISPRi Gene Perturbation Atlas
Set type: gene perturbation
Association: gene-gene perturbation associations by differential expression of gene A following perturbation of gene B
Measurement: gene expression by RNA-seq

Kv channel interacting protein 3, calsenilin. This gene encodes a member of the family of voltage-gated potassium (Kv) channel-interacting proteins, which belong to the recoverin branch of the EF-hand superfamily. Members of this family are small calcium binding proteins containing EF-hand-like domains. They are integral subunit components of native Kv4 channel complexes that may regulate A-type currents, and hence neuronal excitability, in response to changes in intracellular calcium. The encoded protein also functions as a calcium-regulated transcriptional repressor, and interacts with presenilins. Alternatively spliced transcript variants encoding different isoforms have been described. [provided by RefSeq, Jul 2008] (NCBI Entrez Gene Database, 30818)

Increased expression (249):
ZNF541, TOMM20L, EPX, TKTL1, TAFA3, HCRT, TLDC2, AKR1D1, RHAG, RSPH4A, SIX1, SI, BRICD5, VN1R1, ZNF831, SPATA31H1, MYO16, MEPE, FOXC1, OTP, CGB2, NOX3, RXFP2, NPPB, CELF6,
TMEM176A, ROBO4, MS4A4A, SLC22A10, ACR, P2RY2, WEE2, SRL, TSSK4, GPR75, USH1G, MYBPHL, CHRNG, TRIM15, TEX13B, REN, SLC9C2, RFPL2, UBE2U, LCN12, SPP2, SMIM9, SHE, LRRIQ4, HEPHL1,
TNIP3, GABRA6, PCDHB4, TNNI2, PNMA5, TM4SF20, SPINK13, GSTM5, SLC22A13, CEP295NL, TLX2, GRIA2, IL2RA, FAM90A12, ERVW-1, HAO2, DDC, OTOS, GBP2, PNLIPRP3, KRT86, KRT80, SPRR2E, IFIT1B, SQOR,
CCN5, DRC5, CIMIP1, SPEGNB, LINC02268, CIMAP1B, INSYN1, EZHIP, CPHXL, H3C15, MPIG6B, FCMR, MYL10, TSPAN8, GOLGA7B, NPIPB9, MAG, PCDHB11, OPN5, GGT6, PCDHA3, IL12RB1, RLBP1, RS1, DNASE2B,
TLR4, SPATA22, DYNAP, IL16, ROPN1, ASIC3, LRRC71, C9, PTCHD3, CSN2, SH3TC1, OR2A5, LCNL1, GOLGA6A, SPINK9, FAM25C, POU2AF1, NUTM2F, NPAS4, APOL6, PTCRA, VWA3A, CHI3L1, PADI1, ZPLD1,
ITGBL1, TRAF3IP3, ERICH6B, FZD1, RAD51AP2, AQP7, CPSF4L, FNDC9, CCDC154, MAGEA2B, CYP2A6, KRT14, TAS2R50, SERPIND1, MKRN3, KIF4B, DNAJC22, MAPK11, GPRC5D, ZCCHC12, PMCH, SOSTDC1, PSG3, PFN4, SLC25A34,
NKX6-1, CAPSL, MRC1, ADCY4, SFTA2, PRDM12, AVP, CCDC170, SLC6A20, PRSS21, C11orf91, ZNF648, NLRP8, MS4A12, ART4, OR6B1, TBX1, PRR35, B4GALNT2, NR5A1, PRSS37, WFDC11, ABRA, HTR6, IFITM10,
LHFPL4, NBPF3, KCNIP2, SMCO2, IDUA, MSC, ATP5MC1, PPAT, TADA1, SETD1B, ACAT1, RPS17, TRNP1, PLPP2, KLRG1, MRPL13, MGST1, EMG1, SUB1, SLC66A3, ENHO, ZNF488, WNK4, IMPG1, ISLR2,
RAD54B, ZNF763, MIER3, TSHZ1, CDHR2, SAMD11, KREMEN1, STC2, OCIAD2, TPRN, RFC2, SLC35F1, FBXL12, IBTK, COPE, GARIN2, TMEM237, GOLGA8B, UACA, SPATA32, ARHGDIG, SP140L, NOXA1, ADAM2, SPDYE12,
SUPT20H, CHORDC1, UFL1, ERCC6L, SELENOK, STOML2, PLN, RPUSD1, GPC2, TUBB4B, FPGS, GYG1, EEF1G, IFT122, GLS, CRHR2, PDE8B, HNRNPA1, TPP1, CDC6, PPP1CA, NCALD, ACP6, MAPK3

Decreased expression (134):
- VWA3B (von Willebrand factor A domain containing 3B)
- MMP28 (matrix metallopeptidase 28)
- C1QTNF1 (C1q and TNF related 1)
- MUC6 (mucin 6, oligomeric mucus/gel-forming (gene/pseudogene))
- C22orf42 (chromosome 22 open reading frame 42)
- BTLA (B and T lymphocyte associated)
- MSX1 (msh homeobox 1)
- LTB (lymphotoxin beta)
- MAGEB17 (MAGE family member B17)
- PRDM6 (PR/SET domain 6)
- GNRHR (gonadotropin releasing hormone receptor)
- FAM240A (family with sequence similarity 240 member A)
- LPIN2 (lipin 2)
- PNPLA1 (patatin like domain 1, omega-hydroxyceramide transacylase)
- AZGP1 (alpha-2-glycoprotein 1, zinc-binding)
- ATOH7 (atonal bHLH transcription factor 7)
- RNF39 (ring finger protein 39)
- THRSP (thyroid hormone responsive)
- CFAP45 (cilia and flagella associated protein 45)
- SLC39A5 (solute carrier family 39 member 5)
- SLC16A8 (solute carrier family 16 member 8)
- FLNC (filamin C)
- TNS4 (tensin 4)
- RNF224 (ring finger protein 224)
- IL1R1 (interleukin 1 receptor type 1)
- LIPH (lipase H)
- SMIM45 (small integral membrane protein 45)
- TPPP2 (tubulin polymerization promoting protein family member 2)
- KCNG2 (potassium voltage-gated channel modifier subfamily G member 2)
- GJA5 (gap junction protein alpha 5)
- DUSP9 (dual specificity phosphatase 9)
- P2RX1 (purinergic receptor P2X 1)
- INHBC (inhibin subunit beta C)
- APOBEC3H (apolipoprotein B mRNA editing enzyme catalytic subunit 3H)
- SEL1L2 (SEL1L2 adaptor subunit of SYVN1 ubiquitin ligase)
- TNFRSF13B (TNF receptor superfamily member 13B)
- ACTL8 (actin like 8)
- TAPBPL (TAP binding protein like)
- CARMIL1 (capping protein regulator and myosin 1 linker 1)
- CCDC63 (coiled-coil domain containing 63)
- AK8 (adenylate kinase 8)
- GNAZ (G protein subunit alpha z)
- SKIDA1 (SKI/DACH domain containing 1)
- CCDC14 (coiled-coil domain containing 14)
- ABCB4 (ATP binding cassette subfamily B member 4)
- GHRL (ghrelin and obestatin prepropeptide)
- GOLGA8A (golgin A8 family member A)
- PTPRK (protein tyrosine phosphatase receptor type K)
- ANO1 (anoctamin 1)
- CCDC126 (coiled-coil domain containing 126)
- CCDC150 (coiled-coil domain containing 150)
- ADAMTS4 (ADAM metallopeptidase with thrombospondin type 1 motif 4)
- DNMT3B (DNA methyltransferase 3 beta)
- C3orf62 (chromosome 3 open reading frame 62)
- TLE3 (TLE family member 3, transcriptional corepressor)
- DDX50 (DExD-box helicase 50)
- EIF4G1 (eukaryotic translation initiation factor 4 gamma 1)
- L1CAM (L1 cell adhesion molecule)
- GPC6 (glypican 6)
- HRH2 (histamine receptor H2)
- SMARCA4 (SWI/SNF related BAF chromatin remodeling complex subunit ATPase 4)
- GMPPB (GDP-mannose pyrophosphorylase B)
- RAPGEFL1 (Rap guanine nucleotide exchange factor like 1)
- XKR6 (XK related 6)
- KLHL25 (kelch like family member 25)
- TOR1B (torsin family 1 member B)
- SLC2A9 (solute carrier family 2 member 9)
- TNFSF13B (TNF superfamily member 13b)
- MANF (mesencephalic astrocyte derived neurotrophic factor)
- TP53TG5 (TP53 target 5)
- AFF4 (ALF transcription elongation factor 4)
- DACH2 (dachshund family transcription factor 2)
- LENG9 (leukocyte receptor cluster member 9)
- BEX2 (brain expressed X-linked 2)
- SOX11 (SRY-box transcription factor 11)
- CHODL (chondrolectin)
- VIL1 (villin 1)
- CARD8 (caspase recruitment domain family member 8)
- MND1 (meiotic nuclear divisions 1)
- GRK6 (G protein-coupled receptor kinase 6)
- C4orf51 (chromosome 4 open reading frame 51)
- CBR3 (carbonyl reductase 3)
- KICS2 (KICSTOR subunit 2)
- ZMYM3 (zinc finger MYM-type containing 3)
- POMC (proopiomelanocortin)
- KRTAP5-11 (keratin associated protein 5-11)
- RAI2 (retinoic acid induced 2)
- LRRC8C (leucine rich repeat containing 8 VRAC subunit C)
- LNP1 (leukemia NUP98 fusion partner 1)
- BARX1 (BARX homeobox 1)
- SMG7 (SMG7 nonsense mediated mRNA decay factor)
- FSTL3 (follistatin like 3)
- LRWD1 (leucine rich repeats and WD repeat domain containing 1)
- NWD1 (NACHT and WD repeat domain containing 1)
- SEL1L3 (SEL1L family member 3)
- BAZ1B (bromodomain adjacent to zinc finger domain 1B)
- KRT8 (keratin 8)
- CLCC1 (chloride channel CLIC like 1)
- DCLK2 (doublecortin like kinase 2)
- PCMTD2 (protein-L-isoaspartate (D-aspartate) O-methyltransferase domain containing 2)
- COX6B1 (cytochrome c oxidase subunit 6B1)
- B3GAT1 (beta-1,3-glucuronyltransferase 1)
- G2E3 (G2/M-phase specific E3 ubiquitin protein ligase)
- IGFBP3 (insulin like growth factor binding protein 3)
- ZC3H12C (zinc finger CCCH-type containing 12C)
- RUNDC1 (RUN domain containing 1)
- NAXD (NAD(P)HX dehydratase)
- GLI4 (GLI family zinc finger 4)
- MASTL (microtubule associated serine/threonine kinase like)
- SUZ12 (SUZ12 polycomb repressive complex 2 subunit)
- TUBGCP5 (tubulin gamma complex component 5)
- ZNF674 (zinc finger protein 674)
- PHIP (PHIP subunit of CUL4-Ring ligase complex)
- BIRC6 (baculoviral IAP repeat containing 6)
- CNOT2 (CCR4-NOT transcription complex subunit 2)
- SYF2 (SYF2 pre-mRNA splicing factor)
- MARCHF8 (membrane associated ring-CH-type finger 8)
- ZYG11A (zyg-11 family member A, cell cycle regulator)
- TMEM107 (transmembrane protein 107)
- GPC4 (glypican 4)
- AHCTF1 (AT-hook containing transcription factor 1)
- NFAT5 (nuclear factor of activated T cells 5)
- DST (dystonin)
- SOX4 (SRY-box transcription factor 4)
- NUAK1 (NUAK family kinase 1)
- ALYREF (Aly/REF export factor)
- ACOT11 (acyl-CoA thioesterase 11)
- PDK2 (pyruvate dehydrogenase kinase 2)
- PTPN23 (protein tyrosine phosphatase non-receptor type 23)
- CACNB4 (calcium voltage-gated channel auxiliary subunit beta 4)
- ZNF696 (zinc finger protein 696)
- IRF2BP2 (interferon regulatory factor 2 binding protein 2)
- QDPR (quinoid dihydropteridine reductase)
- LSM14A (LSM14A mRNA processing body assembly factor)
